# CPC009 VCAP 6H-vorinostat-10.0

Organism: Homo sapiens
Source: Enrichr library LINCS L1000 Chem Pert
Set type: genes differentially expressed after treatment with a drug or compound
Resource: https://clue.io/

Up-regulated or higher (131):
AASS, ACKR4, ACOX3, ADCYAP1, ADH5, AGL, AHCYL2, AKR1C3, ALAD, ALAS1, ALDH7A1, ANGEL2, ANK1, ANKRA2, ANXA2P2, APBB2, APIP, APMAP, APOE, ARF3, ARHGAP33, ARHGAP35, ARID1A, ARL4C, ARPP19,
ARSD, ASIC2, ATP1A1, ATP2B1, ATP6V0A2, ATP6V0E1, ATXN2L, AURKA, BBIP1, BMP15, BNC2, BSPRY, C11orf71, C1QB, C2CD3, C6orf62, C9orf40, CA5BP1, CALCRL, CBFA2T2, CCDC144A, CCDC59, CCKBR, CCNA1, CCR3,
CCR9, CD2BP2, CD44, CD8B, CDC14B, CDKN1C, CDKN2A, CDO1, CEP350, CEP85, CHMP6, CHRDL1, CLEC16A, COL18A1, CRH, CXCL3, CXCL5, CYSLTR2, DCTD, DDX52, DHRS12, DMTN, DNAH3, DPM2, E2F3,
EDA, EIF2D, EN1, EPB41L1, EPHA3, ERG28, ESYT1, ETAA1, ETV2, FOSL2, GADD45A, GHR, GLIPR1, GNAI3, GNAQ, GOLGA1, GRB7, H2AC11, H2AX, HSPH1, IGHM, IL1R1, ISOC1, KANSL2, KCNJ13,
KIF15, KIR3DL1, LAMA3, LAP3, MAP3K4, MELK, NFIB, NOTCH1, NPM1, NPTN, NPY, NUBP2, P4HTM, PAGR1, PIP4K2B, PLS1, PPIL2, PRCP, PRKCQ, PTPN21, PTPRC, RASA1, SLC37A4, TEDC2, TGOLN2,
TJP1, TMEM97, VWA7, XK, ZNF586, ZW10

Down-regulated or lower (94):
- ACTR5 (actin related protein 5)
- ADD3 (adducin 3)
- AGK (acylglycerol kinase)
- AKT1 (AKT serine/threonine kinase 1)
- ALX3 (ALX homeobox 3)
- APAF1 (apoptotic peptidase activating factor 1)
- APC2 (APC regulator of Wnt signaling pathway 2)
- APOBEC1 (apolipoprotein B mRNA editing enzyme catalytic subunit 1)
- ARHGAP25 (Rho GTPase activating protein 25)
- ARID4B (AT-rich interaction domain 4B)
- ASGR1 (asialoglycoprotein receptor 1)
- ASPN (asporin)
- ATP2C1 (ATPase secretory pathway Ca2+ transporting 1)
- BBIP1 (BBSome interacting protein 1)
- BRD3OS (BRD3 opposite strand)
- BRD4 (bromodomain containing 4)
- CADM4 (cell adhesion molecule 4)
- CALY (calcyon neuron specific vesicular protein)
- CAMK2G (calcium/calmodulin dependent protein kinase II gamma)
- CASP3 (caspase 3)
- CCHCR1 (coiled-coil alpha-helical rod protein 1)
- CD52 (CD52 molecule)
- CD84 (CD84 molecule)
- CDC14A (cell division cycle 14A)
- CDKN2D (cyclin dependent kinase inhibitor 2D)
- CDV3 (CDV3 homolog)
- COA1 (cytochrome c oxidase assembly factor 1)
- COMT (catechol-O-methyltransferase)
- CR2 (complement C3d receptor 2)
- CROCC (ciliary rootlet coiled-coil, rootletin)
- CTNND1 (catenin delta 1)
- CYP2A7P1 (cytochrome P450 family 2 subfamily A member 7 pseudogene 1)
- DAXX (death domain associated protein)
- DCAF11 (DDB1 and CUL4 associated factor 11)
- DEGS1 (delta 4-desaturase, sphingolipid 1)
- DFFA (DNA fragmentation factor subunit alpha)
- DKK3 (dickkopf Wnt signaling pathway inhibitor 3)
- DNAH17 (dynein axonemal heavy chain 17)
- DNAJC4 (DnaJ heat shock protein family (Hsp40) member C4)
- DSP (desmoplakin)
- EED (embryonic ectoderm development)
- EIF1 (eukaryotic translation initiation factor 1)
- ELK4 (ETS transcription factor ELK4)
- ERC2 (ELKS/RAB6-interacting/CAST family member 2)
- ERG28 (ergosterol biosynthesis 28 homolog)
- EYA2 (EYA transcriptional coactivator and phosphatase 2)
- FBXO11 (F-box protein 11)
- FHL1 (four and a half LIM domains 1)
- FTSJ1 (FtsJ RNA 2'-O-methyltransferase 1)
- FZD1 (frizzled class receptor 1)
- GAPDH (glyceraldehyde-3-phosphate dehydrogenase)
- GPR161 (G protein-coupled receptor 161)
- H3C8 (H3 clustered histone 8)
- HERC2P3 (HERC2 pseudogene 3)
- HILPDA (hypoxia inducible lipid droplet associated)
- HRC (histidine rich calcium binding protein)
- HRH3 (histamine receptor H3)
- HUS1 (HUS1 checkpoint clamp component)
- IL6 (interleukin 6)
- INF2 (inverted formin 2)
- ING1 (inhibitor of growth family member 1)
- INVS (inversin)
- LINC01565 (long independently transcribed non-coding RNA 1565)
- LYRM1 (LYR motif containing 1)
- MAPKAPK2 (MAPK activated protein kinase 2)
- METRN (meteorin, glial cell differentiation regulator)
- MOG (myelin oligodendrocyte glycoprotein)
- MYL9 (myosin light chain 9)
- NOSIP (nitric oxide synthase interacting protein)
- NUP93 (nucleoporin 93)
- OXA1L (OXA1L mitochondrial inner membrane insertase)
- OXCT1 (3-oxoacid CoA-transferase 1)
- P2RY13 (purinergic receptor P2Y13)
- PCM1 (pericentriolar material 1)
- PLXNA1 (plexin A1)
- PRDX6 (peroxiredoxin 6)
- PUM2 (pumilio RNA binding family member 2)
- RFX5 (regulatory factor X5)
- RPL18 (ribosomal protein L18)
- SHB (SH2 domain containing adaptor protein B)
- SIKE1 (suppressor of IKBKE 1)
- SLC22A1 (solute carrier family 22 member 1)
- SLC3A2 (solute carrier family 3 member 2)
- SMNDC1 (survival motor neuron domain containing 1)
- SSTR3 (somatostatin receptor 3)
- STAT5B (signal transducer and activator of transcription 5B)
- TDP2 (tyrosyl-DNA phosphodiesterase 2)
- TMCO1 (transmembrane and coiled-coil domains 1)
- TP53BP2 (tumor protein p53 binding protein 2)
- TRAPPC6A (trafficking protein particle complex subunit 6A)
- TUBB6 (tubulin beta 6 class V)
- UBE2L6 (ubiquitin conjugating enzyme E2 L6)
- UBE3C (ubiquitin protein ligase E3C)
- VPS72 (vacuolar protein sorting 72 homolog)
